# MCTP2

Organism: Homo sapiens
Source: Harmonizome dataset LINCS L1000 CMAP CRISPR Knockout Consensus Signatures
Set type: gene perturbation
Association: gene-gene associations by differential expression of gene A following perturbation of gene B
Measurement: gene expression by L1000 assay

multiple C2 domains, transmembrane 2.  (NCBI Entrez Gene Database, 55784)

Increased expression (250):
CSTA, CDCA4, SFRP1, TSPYL5, CST3, PROM1, PLCB1, HOPX, SPRED2, CXCL12, FABP7, CA2, MOXD1, SNX7, RPS4Y1, COMMD8, HPGD, FOXG1, LTF, SDC1, TWF2, SIVA1, DACH1, PLEKHA1, CPVL,
TMEM45A, PTK2, CDC42, TFPI, PPA2, CXCL14, IMPA2, LYZ, ID1, IDH2, GATM, POLE2, NPM3, SNRPB, CTSH, TCEAL9, GALNT6, BAD, EIF1AY, PRMT1, PLN, RBM3, FIS1, MYBL2, DCK,
PRPF4, RLIG1, MT1E, SPRR1B, RETREG1, CCL19, ELK3, GTPBP8, FGFR3, LMO2, BIRC5, SPARC, DYNLT1, ANG, ASRGL1, FBXO5, RNF167, MGP, TMEM38B, F2R, UBE2S, TESC, NRGN, POLE3, NDN,
CCNA2, DLGAP5, ASF1B, SPINT2, KDM5D, SKIC8, SLC2A4RG, SELENOW, LGALS1, ALDH1A1, NHERF1, STK17A, P2RY14, PBK, FGD6, TSPAN6, MPZL2, THYN1, CDS1, MT1F, MANSC1, EAPP, TMEM165, RGS13, KRT19,
UGT2A3, SOBP, TSPAN13, COQ2, C1orf54, NUP37, INSIG1, SLC3A1, PPP1R3C, FHL1, ACTL6A, NPEPL1, CGRRF1, FST, ASCL1, RASGRP1, OIP5, MMRN1, PDLIM2, RAD51AP1, NMU, PTGS2, ASF1A, IRF8, TP63,
EFEMP1, LGALS2, GEMIN2, LTA4H, DLST, YEATS4, FPGS, KIF20A, RAB38, PCNP, UGT2B28, TAF15, ZNF468, KRT13, CXCL9, PRR7, SAXO6, PBX1, LIMA1, DYNLT3, TAGLN2, SEL1L3, DNAJC9, SLC35A3, ATG5,
FBN2, TACSTD2, SHCBP1, UBE2E3, PLK1, OLFM4, GSTA1, CLIC2, DPY19L4, RMI1, APOC2, LEFTY1, TDP1, ADGRG6, FZD7, MMP7, ENPP2, ANXA5, MS4A6A, RGS10, CDKN3, LRBA, SELENOT, TLCD3A, SERP1,
PDAP1, CPOX, GUK1, NETO2, NOVA1, LIMCH1, PRELID3B, COPS4, OAZ1, GMDS, RPA3, TCIM, RPL35, FGFBP1, MAD2L1, BAX, WFDC2, CNOT8, TMX1, CREM, EPHB4, ID3, TMT1A, LEPR, SMC5,
SDC2, PSMD10, SNRPD2, EDN3, OBI1, CLEC10A, BEX3, CORO1A, ISOC2, AP2M1, MCUB, BZW1, MPC1, TMEM204, AURKB, DAZAP2, ABCB1, CYP2B6, CCNB1IP1, POLR2I, EPAS1, PAFAH1B3, NDUFB5, CP, SUMO3,
CCNC, HMGN1, IFT52, MRPL42, CXCL6, S100A2, DNMT3A, MPO, SPTSSA, SPAG4, WWTR1, CYB5R2, SDHAF3, FBL, CETN2, GBA3, MRPS12, GPN3, RPS6KA5, STRN3, KLHDC2, USP14, THAP9-AS1, RSL24D1, LPAR1

Decreased expression (250):
CHAC1, TCTA, LEF1, LGALS3BP, WT1, H2BC5, NEFH, IRS2, INHBB, ASS1, SMC1A, ATF3, RRAGA, H2BC12, ENAH, HSPA1A, ADM, GAB2, RND3, CHST15, SLC5A6, IER5, PLXNB2, ALDH7A1, GADD45A,
PSMD4, ZMAT3, VEGFA, NID2, PCDH9, XIC, IFIT3, CYP1B1, CHI3L1, STC2, OGT, TSC22D1, NAV3, COL5A2, COL11A1, IFI6, TRIB2, MLPH, H2AC6, GLOD4, TMEM158, GBA1LP, LIF, CRISPLD2, NEAT1,
MATN2, UBQLN2, KANK1, TXLNA, RCAN1, TMPRSS2, IRF7, CDKN1A, ALOX5, COG7, AGAP1, HSPA2, LRRC15, CD55, HMOX1, NCOA2, H1-2, MYH10, ALDH5A1, KLK11, SNAI2, CDH17, UBE4A, GBP2, PARP12,
PCK1, PDGFA, VCL, GREB1, MMP19, MME, DDX11, VAMP1, MICAL3, MVP, TRIB1, SPTBN1, SIDT2, GJA1, TWIST1, COPG1, MX1, COL5A1, PRSS23, LAMP1, GARS1, RALB, SPATA20, CD38, CD36,
TPP1, AMOTL2, DCT, WDR7, KLK10, MYOF, IGLL1, RABEP2, IFI27, SLC2A6, HSPA6, APOL6, PMEL, TTC39A, IGF2R, OPN3, LRP8, SOX9, PLK2, CAPN2, SLC30A1, WARS1, SORD, TAP1, EIF2S3,
TIMM22, CEBPB, DDAH1, BIK, SELENBP1, TDO2, SMG7, CNOT4, MICAL2, GMPR, CTSA, ACO2, LINC01278, AEBP1, ACADVL, OAS3, NOTCH2NLA, RGS16, NARS1, OAS1, ABCG2, GPRC5B, UXS1, NPAS2, GATA6,
GSR, RHBDF1, TM9SF3, RETREG2, PIEZO2, FTH1, MTMR3, EGFL6, SLC35D1, IRF9, BAMBI, TNIP1, PPP3CA, H2BC9, GPRC5A, SERINC5, DDX21, KLK6, CUTA, HSPA12A, PPFIA1, COCH, OBSL1, DROSHA, NADK,
TSC2, CXCL3, IQGAP1, SUPV3L1, DDX3X, ECM1, GPM6B, GTPBP2, ADAM10, NCOR1, L1CAM, RAB6B, PCOLCE, DNAJB2, GBP1, APOD, SATB2, TARS1, GNMT, CTH, MAT2A, JMJD6, COL4A1, SKAP2, PPP1R10,
NOTCH2, MYO10, S100A4, APOL2, STUB1, FEM1C, TNFRSF21, CFB, ATP8B1, COL6A3, SIK1, TSPAN3, TYR, MYC, SLC36A1, CD320, LCN2, RGS4, ID4, SLC67A1, TNS3, EGR3, COL7A1, SKIC2, SST,
LARP1, RRAGD, ASXL2, ZNF586, ATP6V1D, SDC3, USP25, RPS27L, NDUFS2, C1orf216, SPON2, DAAM2, PIR, UBA1, IFIT1, SLC2A3, BHLHE41, TMEM164, MSLN, NFYC, XAF1, RBM6, SF3A1, SLC7A1, HERC1

Link: https://ncbi.nlm.nih.gov/gene/55784
